# BCL2L1

Organism: Homo sapiens
Source: Enrichr library LINCS L1000 CRISPR KO Consensus Sigs
Set type: genes differentially expressed after knockdown, knockout, mutation or overexpression of the named gene
Resource: https://maayanlab.cloud/sigcom-lincs/#/Download

Up-regulated or higher (246):
ABCC4, ACLY, ADI1, ADRB2, AHNAK2, ALCAM, ALDH1A3, ALDH3A1, ALOX5, ALOX5AP, ANPEP, ANXA1, AP1S2, BAG2, BAG3, BAMBI, BMP4, BPHL, BPIFA1, BTK, CAPN1, CARHSP1, CAST, CAV1, CAV2,
CCDC92, CCL20, CCN2, CD14, CD163, CD86, CD9, CDC25A, CDC45, CEMIP, CENPX, CHRDL1, CKS1B, CLIC5, CNN3, CP, CPSF4, CRYAB, CRYBG1, CSTA, CTSB, CXCL1, CXCL10, CXCL8, CXCR4,
CYP1A1, CYP1B1, DHRS9, DMXL1, DOCK4, DPP4, DPYD, DSCC1, DSG2, DSG3, DTL, EFEMP1, EIF1AY, ELP1, EMC2, EMP1, EMP3, EXT1, F5, FABP5, FCER1G, FCGR2B, FCGR2C, FGF1, FGFBP1,
FHOD3, FXYD3, GAPDH, GLIPR1, GMNN, GNAQ, GNE, GPR65, GPRC5A, GPX1, GRB7, GSTO1, HDAC9, HMGA2, HMGCS1, HNMT, HS3ST1, HSPA1A, HSPA6, HSPE1, IFI16, IGFBP6, IL15, IMPDH2, IPO13,
IPO7, ITGB2, JPT1, KCTD12, KLK10, KLK11, KRT13, KRT14, KRT5, KRT6A, KRT6B, LST1, LY6D, LY86, LY96, MAD2L1, MAFB, MCM10, MCM3, MCTP1, ME2, MELK, MET, MFAP5, MICB,
MLLT11, MME, MMP7, MRPL58, MSMB, MT1E, MT1X, MYBL1, MYBPC1, MYO1B, NCAPD3, NCF2, NEFM, NKX3-1, NMB, NME1, NME4, NMI, NOP16, NT5E, OAS3, OPN3, PBK, PCLAF, PCOLCE2,
PCP4, PCTP, PEA15, PFKP, PGAM1, PHLDA1, PHLDA2, PI3, PIK3CA, PLAU, PLGRKT, PLP2, PLS1, POLE2, POLR1D, POLR3G, POP7, POSTN, PRIM1, PRKCA, PSMB9, PSMD10, PTGER4, PTRH2, PXN,
PYCARD, RANBP1, RCBTB2, RGCC, RGS10, RGS4, RPA3, RRM2, RTN3, S100A10, S100A2, S100A7, S100A9, SACS, SDHAF3, SERINC5, SERPINB2, SERPINB3, SFN, SGMS1, SH2B3, SIGMAR1, SLC16A1, SLC1A3, SLC25A4,
SLC4A4, SLC6A14, SMAGP, SMS, SNRPE, SNX10, SORBS1, SPOCK1, SPRED2, SPRR2B, SPTBN1, STEAP1, TAOK3, TBC1D9B, TCTA, TGFBI, TIMM9, TIPIN, TMEM123, TMEM126B, TMEM14A, TMEM158, TP53I3, TPSAB1, TPSB2,
TPST2, TRIM22, TRIM29, TRIP13, TRIP6, TSPAN1, TSPAN7, TUBB2A, TUBB3, TXN, TYMS, UBE2L6, UPP1, VRK1, VSNL1, WASHC4, XPO7, YBX3, YWHAH, ZBED2, ZWINT

Down-regulated or lower (246):
ABCG1, ACACB, ACKR1, ACKR3, ADCY3, AGR2, AHI1, AKAP8L, ALDOB, ANKRD11, ANO1, AOC1, APMAP, ASCL1, ASL, ATAD2B, ATF3, ATG4B, ATP2A3, ATP2B1, ATP9A, AUTS2, AZU1, BANP, BAZ2B,
BMP2, BRD2, BST2, BTBD3, C7, CACNA2D2, CADM1, CAMP, CCNL1, CCNL2, CCR7, CD40, CDH1, CDK11A, CDK9, CDKN1C, CEBPA, CFD, CGA, CHD4, CHKA, CIAPIN1, COL14A1, COL16A1, COL18A1,
COL6A1, COL6A2, COL9A2, COL9A3, CPS1, CRP, CST3, CTSE, CXCL14, CYB5R2, DACH1, DDR2, DEFA4, DENND2D, DGKZ, DHCR7, DLK1, DNAJA3, DNAJC1, DNAJC12, ECH1, EGFL7, EGR1, ELANE, ENPP1,
EPCAM, ERBB4, ESR1, FAM50A, FBLN1, FBXO21, FCN3, FGFR3, FLRT3, FOSB, FOXF1, FOXG1, FRS2, FXYD6, GAA, GALNT6, GATA6, GCC2, GDI1, GKN1, GLG1, GNA11, GNAS, GOLGA8A, GOLGB1,
GOLIM4, GPC3, GPM6B, GPX4, GSTM3, HES1, HMGN3, HOXC6, HSP90B1, HSPA5, HYOU1, IDH3B, IL6ST, INSM1, INSR, IST1, ITPR3, ITPRID2, JUND, KCNE4, KDM3A, KDM5B, KIF3B, L1CAM, LIMCH1,
LPAR2, LRRC17, LRRC32, LTBP3, LUM, LY75, LYST, MAGEA3, MAGEA6, MAGED2, MAP7, MAPKAPK2, MAST4, MECOM, MED13L, MFAP4, MGP, MPO, MSL1, MSX1, MXRA5, MYH11, MYLIP, MYO6, MYRF,
NCOA3, NINL, NLRP2, NPC1, NPTX1, NPTX2, NSDHL, NTS, NXN, OBSL1, OLFM4, P4HB, PAGE1, PAN2, PAX6, PBLD, PBX1, PDCD4, PDGFA, PDIA3, PER3, PFKL, PHTF1, PIGT, PLAC8,
PLPP2, PLXNA3, PNISR, PPFIBP2, PPIG, PRKCZ, PROM1, PRSS21, PRTN3, PTCH1, PTGS2, PXDC1, RAB22A, RABEP2, RBM39, RBP1, RBP4, REEP1, RGS5, ROBO1, RPN2, RRBP1, RSRP1, SCAF8, SCARB2,
SCD5, SCGB2A1, SCNN1A, SDC4, SEC61A1, SELENOP, SERINC3, SFRP1, SI, SLIT2, SOSTDC1, SOX17, SPINT2, SREBF1, SRRM2, SST, STXBP2, TARDBP, TCIM, TENT5A, TFF1, TFF2, TFPI, TMC6, TMEM45A,
TOB1, TP53, TP53BP1, TP53BP2, TSC22D2, TSPAN13, TULP4, TXNIP, UBR4, UCP2, UGT2B28, ULK1, USP11, VPS16, WFDC1, WNT5A, WSB1, YTHDC1, ZMYND8, ZNF91, ZSWIM8
